# LB-100_SW 1271

Organism: Homo sapiens
Source: Harmonizome dataset Tahoe Therapeutics Tahoe 100M Perturbation Atlas
Set type: drug perturbation
Association: gene-drug perturbation associations by differential expression of gene following drug perturbation
Measurement: gene expression by RNA-seq

LB-100 perturbation in SW 1271 cell line (Tahoe Therapeutics)

Increased expression (100):
ZSWIM6 GAPDH INTS6 MACF1 HMGA2 HIVEP2 ITGA2 LDHA PLOD2 DST ZC3HAV1 SLC38A2 BICD1 SQSTM1 FNDC3B PALM2AKAP2 SH3KBP1 CD44 PKM ABTB2 HSP90AB1 PPP1R15A SVIL PMEPA1 EGFR
PRKCA UACA TLE4 AKAP12 POTEF EXT1 RIGI IGF2 BCAR3 KCNMA1 PRR16 SAMD4A COL5A1 SIK2 ITGB4 ENO2 SPOCK1 PRSS23 RHOBTB3 RALY JAK1 SDC4 UBE2H LPP PCED1B
FNDC3A RUNX1 TIMP2 ZFP36L1 RAI14 CD55 ZBTB20 TTC17 PAG1 PODXL ANGPTL4 DPYD ANKRD11 JUN DCBLD2 IRAK2 MPRIP BIRC3 LOC102724023 BAZ1A ENO1 SIK3 RABGAP1L TIMP1 MAML3
SERPINE2 RNF217 CLIC4 B2M ESYT2 GOLGB1 LAMC1 TRPC1 CHD9 KLHL29 KDM6B N4BP2L2 PLEK2 ITPRID2 BNIP3L LMO7 TRAM2 RNASEH2A IRF1 SMAD3 FAM177A1 MSN SERPINE1 DDX17 MYO10

Decreased expression (100):
- NAMPT (nicotinamide phosphoribosyltransferase)
- RBM39 (RNA binding motif protein 39)
- ZNF292 (zinc finger protein 292)
- TXNRD1 (thioredoxin reductase 1)
- YAP1 (Yes1 associated transcriptional regulator)
- TRIO (trio Rho guanine nucleotide exchange factor)
- TAF1D (TATA-box binding protein associated factor, RNA polymerase I subunit D)
- TOP2A (DNA topoisomerase II alpha)
- SMYD3 (SET and MYND domain containing 3)
- ECT2 (epithelial cell transforming 2)
- NUCKS1 (nuclear casein kinase and cyclin dependent kinase substrate 1)
- CENPF (centromere protein F)
- ITGB1 (integrin subunit beta 1)
- DSCAM (DS cell adhesion molecule)
- SMC4 (structural maintenance of chromosomes 4)
- TMSB10 (thymosin beta 10)
- TPX2 (TPX2 microtubule nucleation factor)
- LOC112694756 (uncharaterized LOC112694756)
- ANKRD28 (ankyrin repeat domain 28)
- VIM (vimentin)
- SNX14 (sorting nexin 14)
- AP2B1 (adaptor related protein complex 2 subunit beta 1)
- COPB1 (coat protein complex I subunit beta 1)
- SETD5 (SET domain containing 5)
- PHLDB2 (pleckstrin homology like domain family B member 2)
- NIPBL (NIPBL cohesin loading factor)
- RPL35A (ribosomal protein L35a)
- CANX (calnexin)
- SOD2 (superoxide dismutase 2)
- ETF1 (eukaryotic translation termination factor 1)
- SEMA4B (semaphorin 4B)
- ERRFI1 (ERBB receptor feedback inhibitor 1)
- NUP58 (nucleoporin 58)
- PAN3 (poly(A) specific ribonuclease subunit PAN3)
- SEPTIN7 (septin 7)
- AP3B1 (adaptor related protein complex 3 subunit beta 1)
- STRN3 (striatin 3)
- TMEM123 (transmembrane protein 123)
- NCAPD2 (non-SMC condensin I complex subunit D2)
- MIS18BP1 (MIS18 binding protein 1)
- DERA (deoxyribose-phosphate aldolase)
- TGFBR2 (transforming growth factor beta receptor 2)
- PHF20 (PHD finger protein 20)
- ANLN (anillin, actin binding protein)
- PPP2CA (protein phosphatase 2 catalytic subunit alpha)
- GNAS (GNAS complex locus)
- HELZ (helicase with zinc finger)
- DLG1 (discs large MAGUK scaffold protein 1)
- HSPA5 (heat shock protein family A (Hsp70) member 5)
- SCAF11 (SR-related CTD associated factor 11)
- LCORL (ligand dependent nuclear receptor corepressor like)
- HNRNPH1 (heterogeneous nuclear ribonucleoprotein H1)
- PJA2 (praja ring finger ubiquitin ligase 2)
- DEK (DEK proto-oncogene)
- KANSL1 (KAT8 regulatory NSL complex subunit 1)
- LRRFIP2 (LRR binding FLII interacting protein 2)
- NOP58 (NOP58 ribonucleoprotein)
- TENT2 (terminal nucleotidyltransferase 2)
- WAC (WW domain containing adaptor with coiled-coil)
- MT2A (metallothionein 2A)
- RPLP1 (ribosomal protein lateral stalk subunit P1)
- HNRNPA2B1 (heterogeneous nuclear ribonucleoprotein A2/B1)
- WDR45B (WD repeat domain 45B)
- KIAA1328 (KIAA1328)
- GNAQ (G protein subunit alpha q)
- RBPJ (recombination signal binding protein for immunoglobulin kappa J region)
- BIRC2 (baculoviral IAP repeat containing 2)
- SGO2 (shugoshin 2)
- ZFAND3 (zinc finger AN1-type containing 3)
- XPO1 (exportin 1)
- SMG1 (SMG1 nonsense mediated mRNA decay associated PI3K related kinase)
- IARS1 (isoleucyl-tRNA synthetase 1)
- ASXL1 (ASXL transcriptional regulator 1)
- SRSF11 (serine and arginine rich splicing factor 11)
- TRPC4AP (transient receptor potential cation channel subfamily C member 4 associated protein)
- RRBP1 (ribosome binding protein 1)
- YWHAZ (tyrosine 3-monooxygenase/tryptophan 5-monooxygenase activation protein zeta)
- HJURP (Holliday junction recognition protein)
- CBFA2T2 (CBFA2/RUNX1 partner transcriptional co-repressor 2)
- GOLT1B (golgi transport 1B)
- HMGB2 (high mobility group box 2)
- OSMR (oncostatin M receptor)
- MATR3 (matrin 3)
- RPL30 (ribosomal protein L30)
- KIF4A (kinesin family member 4A)
- SRP54 (signal recognition particle 54)
- MAPKAP1 (MAPK associated protein 1)
- PRRC1 (proline rich coiled-coil 1)
- ARID4B (AT-rich interaction domain 4B)
- PRR11 (proline rich 11)
- RPL4 (ribosomal protein L4)
- PHIP (PHIP subunit of CUL4-Ring ligase complex)
- CUL3 (cullin 3)
- MAP3K2 (mitogen-activated protein kinase kinase kinase 2)
- MNAT1 (MNAT1 component of CDK activating kinase)
- HSP90AA1 (heat shock protein 90 alpha family class A member 1)
- MARCHF6 (membrane associated ring-CH-type finger 6)
- CTNND1 (catenin delta 1)
- FAF2 (Fas associated factor family member 2)
- TBC1D5 (TBC1 domain family member 5)
